# Endothelial Cell-Enriched Genes In Mouse Cortex PMID25186741

Organism: Homo sapiens
Source: Enrichr library HDSigDB Human 2021
Set type: gene signatures collected for Huntington's disease research
Resource: https://www.hdinhd.org/

Genes (41):
- APLNR (apelin receptor)
- AKR1C1 (aldo-keto reductase family 1 member C1)
- SLC16A4 (solute carrier family 16 member 4)
- FLT1 (fms related receptor tyrosine kinase 1)
- MYCT1 (MYC target 1)
- SLC35F2 (solute carrier family 35 member F2)
- VWA1 (von Willebrand factor A domain containing 1)
- PTGIS (prostaglandin I2 synthase)
- CA4 (carbonic anhydrase 4)
- SLCO1A2 (solute carrier organic anion transporter family member 1A2)
- NIBAN1 (niban apoptosis regulator 1)
- AKR1C2 (aldo-keto reductase family 1 member C2)
- PGLYRP1 (peptidoglycan recognition protein 1)
- CAVIN2 (caveolae associated protein 2)
- TTR (transthyretin)
- SGMS1 (sphingomyelin synthase 1)
- CD34 (CD34 molecule)
- CDKN2A (cyclin dependent kinase inhibitor 2A)
- KANK3 (KN motif and ankyrin repeat domains 3)
- SLC19A3 (solute carrier family 19 member 3)
- DEPP1 (DEPP autophagy regulator 1)
- AKR1C3 (aldo-keto reductase family 1 member C3)
- SIGIRR (single Ig and TIR domain containing)
- DOK4 (docking protein 4)
- EFNA1 (ephrin A1)
- CDKN2B (cyclin dependent kinase inhibitor 2B)
- BSG (basigin (Ok blood group))
- MADCAM1 (mucosal vascular addressin cell adhesion molecule 1)
- SERPINB6 (serpin family B member 6)
- ICAM2 (intercellular adhesion molecule 2)
- MEOX1 (mesenchyme homeobox 1)
- EGFL7 (EGF like domain multiple 7)
- SLC16A1 (solute carrier family 16 member 1)
- PRND (prion like protein doppel)
- ANKRD37 (ankyrin repeat domain 37)
- TIE1 (tyrosine kinase with immunoglobulin like and EGF like domains 1)
- AKR1C4 (aldo-keto reductase family 1 member C4)
- NOSTRIN (nitric oxide synthase trafficking)
- CLDN5 (claudin 5)
- SOX18 (SRY-box transcription factor 18)
- RFLNB (refilin B)

Study: PMID:25186741
